# AA-18-GQ83_1uM

Organism: Homo sapiens
Source: Harmonizome dataset NIBR DRUG-seq U2OS MoA Box Gene Expression Profiles
Set type: drug perturbation
Association: gene-drug perturbation associations by differential expression of gene following drug perturbation
Measurement: gene expression by RNA-seq

Dose=1uM, N-[5-(dimethylamino)pentyl]-5-thiophen-2-yl-1,2-oxazole-3-carboxamide (Novartis, 24859443)

Increased expression (29):
- GAPDH (glyceraldehyde-3-phosphate dehydrogenase)
- PPIH (peptidylprolyl isomerase H)
- MYL2 (myosin light chain 2)
- DKK1 (dickkopf Wnt signaling pathway inhibitor 1)
- KLRC2 (killer cell lectin like receptor C2)
- TMSB10 (thymosin beta 10)
- MRPL52 (mitochondrial ribosomal protein L52)
- RPS18 (ribosomal protein S18)
- VPS4A (vacuolar protein sorting 4 homolog A)
- MYL9 (myosin light chain 9)
- TRAP1 (TNF receptor associated protein 1)
- M6PR (mannose-6-phosphate receptor, cation dependent)
- SPCS1 (signal peptidase complex subunit 1)
- CDC20 (cell division cycle 20)
- RBM11 (RNA binding motif protein 11)
- SCNN1A (sodium channel epithelial 1 subunit alpha)
- LGALS1 (galectin 1)
- ECI1 (enoyl-CoA delta isomerase 1)
- MAPK8IP2 (mitogen-activated protein kinase 8 interacting protein 2)
- OAZ1 (ornithine decarboxylase antizyme 1)
- RRP9 (ribosomal RNA processing 9, U3 small nucleolar RNA binding protein)
- TNNT1 (troponin T1, slow skeletal type)
- GSTP1 (glutathione S-transferase pi 1)
- RPS16 (ribosomal protein S16)
- TIMP1 (TIMP metallopeptidase inhibitor 1)
- ZNF280A (zinc finger protein 280A)
- RPP21 (ribonuclease P subunit p21)
- JUND (JunD proto-oncogene, AP-1 transcription factor subunit)
- NUP93 (nucleoporin 93)

Decreased expression (65):
IRF2BP2, TPM1, UNC119B, ARPC1A, GLS2, TMSB4X, ATP6V0E1, TSC1, GORASP2, HNRNPD, BLOC1S6, BACE2, ZNHIT1, ERG28, SUPT20H, HRNR, GOLGA4, USP36, L3MBTL2, LMO4, PIP4K2C, PEBP1, GUK1, PARL, S100A2,
ALDH2, GPAT4, PI4K2A, CLTA, MIMS2, PRKDC, SLC7A6OS, DNAJB6, SEPTIN2, G3BP1, ASAP1, COX7A2L, CBX8, GCDH, RBM17, SHMT1, DCBLD2, ANXA10, CPA4, TMA7, PGK1, COPS7A, PPFIA1, PLS3, FHL2,
ALKBH3, CNN3, MKRN2, PCLO, ZC3H15, RPL4, ANXA2, YBX3, FDFT1, GRB10, S100A10, ITGB1, CPT2, MLLT1, SND1

Link: https://pubchem.ncbi.nlm.nih.gov/compound/24859443
